# CPC014 MCF7 6H-BRD-K40175214-10.0

Organism: Homo sapiens
Source: Enrichr library LINCS L1000 Chem Pert
Set type: genes differentially expressed after treatment with a drug or compound
Resource: https://clue.io/

Up-regulated or higher (33):
ADCY2, ADH5, AGAP2, AKIRIN2-AS1, AKR1A1, ANGPT2, ASPH, BCAP29, C6orf62, CACNG4, CACNG5, CALU, CCNF, CCR1, CPNE6, CRISP1, DECR1, DR1, EDA, EGFR, EPHA3, FOXF1, FPGS, GCFC2, GPER1,
IL17RC, NOX4, NOX5, NR0B1, NUDT21, NVL, SMNDC1, TRIM13

Down-regulated or lower (32):
- ADRA1A (adrenoceptor alpha 1A)
- ALDOA (aldolase, fructose-bisphosphate A)
- ARMH3 (armadillo like helical domain containing 3)
- BBLN (bublin coiled coil protein)
- BLMH (bleomycin hydrolase)
- BNIP3 (BCL2 interacting protein 3)
- CASK (calcium/calmodulin dependent serine protein kinase)
- CD86 (CD86 molecule)
- CEP97 (centrosomal protein 97)
- CLEC1B (C-type lectin domain family 1 member B)
- COPB2 (coat protein complex I subunit beta 2)
- CSGALNACT2 (chondroitin sulfate N-acetylgalactosaminyltransferase 2)
- CYP1A1 (cytochrome P450 family 1 subfamily A member 1)
- EED (embryonic ectoderm development)
- EXOSC5 (exosome component 5)
- GMFB (glia maturation factor beta)
- GNPAT (glyceronephosphate O-acyltransferase)
- HLA-DRB6 (major histocompatibility complex, class II, DR beta 6 (pseudogene))
- HOXB8 (homeobox B8)
- HUNK (hormonally up-regulated Neu-associated kinase)
- IL16 (interleukin 16)
- NRXN2 (neurexin 2)
- NUSAP1 (nucleolar and spindle associated protein 1)
- PFKL (phosphofructokinase, liver type)
- PKLR (pyruvate kinase L/R)
- PRMT8 (protein arginine methyltransferase 8)
- RFPL2 (ret finger protein like 2)
- RPS6KA1 (ribosomal protein S6 kinase A1)
- TANC2 (tetratricopeptide repeat, ankyrin repeat and coiled-coil containing 2)
- TSPAN4 (tetraspanin 4)
- WASHC3 (WASH complex subunit 3)
- ZNF83 (zinc finger protein 83)
